Gene set: NN-Dimethylformamide-1400 mg/kg in Saline-Rat-Bone marrow-1d
Species: Rattus norvegicus
Database: Enrichr library DrugMatrix
Set type: genes differentially expressed in rat or human cells and tissues after a compound
Resource: https://ntp.niehs.nih.gov/drugmatrix/

Up-regulated or higher (292):
Mcpt1 Gda Ca3 E2f5 Nptxr Isca2 Ubl4a Mgat3 Dusp2 Sars1 Mgst1 Chrna1 Lat Rab43 Kcna2 Capg Npc2 Ercc3 Serpini2 Fgl2 Fcna Kansl2 Serpina3m Tpsb2 Srm
Igfbp5 Ppp4r3a Eif4a1 S100b Abhd14b Sec31a Lcn2 Psmg1 Lzts2 Cc2d1b Plat Hmga2 Ldha Slc6a18 C1qa Ptafr Clcn1 Gpx3 Cyp1a1 Ywhag Mmp2 Leng9 Prkag1 ARD1 Cd99l2
Tle5 Pcna Galnt2 Micu2 H1f0 Ppp1ca Ndufb8 Syk Nrbp1 Vom2r40 Haao Erp29 Alpk3 Adam15 Gys2 Ppp1r18 Sparc Faap24 Cyp1b1 Adam10 Mmp9 Map2k5 Lamtor1 Gstp1 Mmgt2
Fkbp1a Gphn Bach1 Akap4 Smad5 Orm1 Dapk1 Foxm1 Atp5mc2 Cndp1 Jun Ccng1 Odc1 Hrk Msrb1 Tmem141 Daam1 Hspa8 Cdc23 Slpi Hdac1 Psme1 Ptpa Abcb6 Pnp
Popdc2 Gsta2 Tmem176a Rpl21 Isyna1 Atp1a3 C1qbp Vcam1 Polr2i Stx1b Rgr Amacr Smco4 Eif4g2 Pttg1ip Slk Srsf5 Sgta Smim8 Ypel3 Mgat1 Emc6 Nkg7 Limd2 Galnt5
Lrrc41 Gorasp1 Vipr1 Pklr Pip5k1c Swi5 Arhgap8 Grn Tuba1b Rheb Tfg Chst12 Zfp787 Cad Pla1a Tat Pglyrp1 Cxcl12 Ciapin1 Pecr Bsg Fcgrt Nlgn2 Rhoc Unc119
Tp53 Ppp3r1 Apoa1 Adora3 Tbc1d2b Kcnt1 Ceacam1 Pcsk7 Id3 Asic3 Naxe Vamp2 Pgap6 Pnck P2rx2 Cog2 Tmem86a Tk1 Crmp1 Lsp1 Agpat1 Adra1b Pom121 Rps15 Capn9
Gldc Musk Tacr1 Marf1 Prf1 Isg20l1 Grpr Arid2 RGD1563521 Pld2 Cma1 Dennd4b Dbndd2 Inhbe Kti12 Rai14 Cox14 Hpn Banf1 Tmem50a Atp6v0b Tyrobp Prps1 Pcyt1a Vps29
Glod5 Pola2 Pmvk Chst10 Spats2 Adora1 Ppm1f Rabl6 Tnfsf12 Ccr5 Rapsn Rhog Gfra3 Arhgef7 Hmox1 Araf Dmac1 Sdf2l1 Papss1 Cabp7 Kmt2b Capn15 Slc7a1 Sms Cotl1
Pcmtd2 Mag Hal Usp2 Mrps5 Alox5ap Arrdc1 Tpst2 Axin1 Dusp14 Psmd11 Copb2 C1qc Prph Maml3 Minpp1 Pitpnm1 Prpsap2 Psmd3 Lage3 Myo9a Srgn Gtf2b Pabir1 Fermt3
P2rx7 Slc14a1 Pkd2 Grik5 Numb Gss Septin5 Git2 Foxa3 Khk Srd5a3 Ly6g6c Mat2b Mov10 Sgsm2 Sert1 Grm7 Vps51 Gatad2b Baat Thpol1 Mbd3 Mrpl17 Adra2b Lamp1
Ptpn7 Dhrs1 Taldo1 Polr2c Abtb2 Tnf Med1 Sctr Ghdc Psmd13 Suox Id1 Cabin1 Coa5 Hcrtr2 Ibsp Cyb561a3

Down-regulated or lower (308):
Stip1, Rps5, Xpo1, Nfe2, Nudt4, Rbbp7, Urod, Uhrf2, Hemgn, Eef1g, Dhrs11, Atp5mc1, Ccni, Rfc3, Cpeb4, Guk1, Cks2, Ncaph2, Phospho1, Vdac2, Dynll1, Psme4, Bsdc1, Zfp36l1, Eef1b2,
Atp5f1c, Cd74, Sdcbp, Ldhal1, Bud31, Tpt1, Vdac3, Lig4, Isca1, Ube2b, Rbm10, Cfl1, Zmynd8, Irf7, Atp5f1a, Tardbp, Rec114, Tmem14c, Csde1, Bcas2, Rpl6, Fbxw5, Wdr45, Calm3, Cd36,
Wbp2, Hnrnpm, Ctsz, Hbs1l, Numa1, Ccna2, Gpnmb, Fmnl3, Cmpk1, Selenof, Pik3cd, Rps10, Ybx1, Rb1, H2az2, Nxt1, Rps8, Psma5, Emc3, Dnajc8, Creg1, Fcnb, Cox7a2l, Mkrn1, Rps11,
Cd53, Rbm3, Ptpn6, Nop53, Atp5mf, Dek, Ran, Xpo7, Gusb, Tsc22d4, Rassf5, Rbbp6, Ogt, Ap2m1, Ca2, Ube2l6, Larp4b, Fbl, Nme2, Rnaset2, Gpcpd1, Dnmt1, Fam117a, Ypel4, Zbtb7a,
Cox18, Anapc11, Cnot10, Mrfap1, Prim1, Cxxc5, Cdk1, B3GNT1, Cnp, Ccdc47, Tmcc2, Cdv3l1, Vamp5, Pck2, Nup210, Kif15, Cdca4, Rbm8a, Hectd1, Vim, Calm2, Smarcc1, Stk10, Hmgb2, Il16,
Rpsa, Sub1, Cnppd1, Snx3, Rpl12, Hnrnpk, Psmd2, Mxd4, Psmb3, Als2cl, Tbce, Usp7, Prg2, Emb, Slu7, Stmn1, Cltc, Lig1, Lcp1, Cr1l, Tpm4, Kifc1, Sdhb, Hmbs, Churc1,
Commd8, C17h6orf62-ps1, Lyz2, Pan3, Spop, Ptpn18, Cd37, Acta2, Arhgap11a, Akr1a1, Hmgn1, Hnrnpf, Uqcrh, Gmfg, Nedd4l, Akap17a, Cic, Fth1, Rpl23, Rsad2, Anxa1, Hmgb1, Prr14, Cdc45, Lyl1,
Sf3b2, Cd48, Ucp2, Atp5mc3, Gclm, Rpl10, Ppp1cc, Hnrnpa1, Rpl10a, Abtb1, Rpl29, Maf1, Cept1, Ankrd13c, Eif4e2, Snrpb, Synj1, Rnf10, Rps20, Hipk1, Park7, Anp32e, Macroh2a1, Uba2, Ndufb10,
Exoc3l4, Eif5b-ps1, Tacc3, Snw1, Kmt5a, Pacc1, Rpl39, Alox15, Glcci1, Jkamp, Sltm, Itgb1bp1, Rps6, Luc7l2, Ybx3, Haus4, Cdc50a, RGD1561181, Dazap1, Furin, Map3k12, Eef1e1, Snrpel1, Ywhah, Memo1,
Rpl32, Tram1, Fem1b, Patz1, Mrpl53, Mki67, Abcb10, Fam111a, Rps17, Zfand6, Mpp1, Txn1, Srsf11, Morc3, Trak2, LOC120102456, Mmp14, Cdkn2c, Fbxo11, Tpcn1, Pgk1, H2ax, Npm1, Tollip, S100a9,
Clk3, Tfrc, Fbxo7, Eri1, Serbp1, Slc7a9, Mknk1, Ifit1, Ewsr1, Cdc25b, Dstn, Dnajc9, Eif3h, Wdr1, Cib1, Cnot8, Wnk1, Arl5c, Bpgm, Lsm14a, Atp2b1, Arhgdib, Tbca, Lrba, Bst1,
Kel, Hspe1, Cert1, Dennd5a, Rbm39, Ndufa3, Bnip3l, Alas2, Prpf39, Ndufa5, Ifrd2, Psme2, Son, Ggh, Cox7b, Mrpl18, Myh9, Rps19, Ncapd2, Prdx2, Mier1, Cmtm7, Rrm1, Zfp469, Tubb4b,
Prc1, Cnn2, Tprg1l, Alad, Lsm5, Neu1, LOC685548, Dalrd3
